Set: CPC012 HT29 6H-BRD-K11883928-10.0
Species: Homo sapiens
Database: Enrichr library LINCS L1000 Chem Pert
Set type: genes differentially expressed after treatment with a drug or compound
Resource: https://clue.io/

Up-regulated or higher (21):
- DNAH9 (dynein axonemal heavy chain 9)
- RAD50 (RAD50 double strand break repair protein)
- CAPZA2 (capping actin protein of muscle Z-line subunit alpha 2)
- ADAP1 (ArfGAP with dual PH domains 1)
- CTSE (cathepsin E)
- GZMB (granzyme B)
- AHR (aryl hydrocarbon receptor)
- ABCE1 (ATP binding cassette subfamily E member 1)
- CDC14B (cell division cycle 14B)
- HMBS (hydroxymethylbilane synthase)
- BTBD7 (BTB domain containing 7)
- CDC40 (cell division cycle 40)
- BMP1 (bone morphogenetic protein 1)
- AKAP9 (A-kinase anchoring protein 9)
- CCNC (cyclin C)
- RBMX (RNA binding motif protein X-linked)
- DCTN1 (dynactin subunit 1)
- CDH4 (cadherin 4)
- ACSF2 (acyl-CoA synthetase family member 2)
- FRMPD4 (FERM and PDZ domain containing 4)
- DUSP7 (dual specificity phosphatase 7)

Down-regulated or lower (13):
- ABHD5 (abhydrolase domain containing 5, lysophosphatidic acid acyltransferase)
- BEX4 (brain expressed X-linked 4)
- CHERP (calcium homeostasis endoplasmic reticulum protein)
- CTAGE1 (cutaneous T cell lymphoma-associated antigen 1)
- CTBP2 (C-terminal binding protein 2)
- DPF2 (double PHD fingers 2)
- HOXA10 (homeobox A10)
- LOX (lysyl oxidase)
- OR10J1 (olfactory receptor family 10 subfamily J member 1)
- TOR1A (torsin family 1 member A)
- ZNF862 (zinc finger protein 862)
- ZSCAN12 (zinc finger and SCAN domain containing 12)
- ZYX (zyxin)
